Organism: Homo sapiens
Source: Enrichr library LINCS L1000 Chem Pert
Set type: genes differentially expressed after treatment with a drug or compound
Resource: https://clue.io/

Up-regulated or higher (66):
HSPH1 SLC27A3 ZNF586 E2F3 ASRGL1 PHGDH MELK GTF2E2 PCMT1 ATXN2L JPT2 CEP76 GUF1 CTNNA2 ZNF839 IDH3A POP5 ALDH18A1 HRC HAVCR1 RHOV NRP1 ZRSR2 CDX1 PTK2B
RFX1 ZNF93 KANSL2 C6orf62 P4HTM DICER1 NPEPL1 ODAD2 REEP4 GAA CLN8 CCL25 DTNA AP2S1 EPOR GINS3 HSP90B1 RAD50 DYRK1B PLCE1 IL6ST GAR1 FAM149B1 IQGAP1 ACBD3
ITFG2 ADH5 PLXNB1 EDA POLG2 ZNRF4 ITGB1 PPARG KDM4A PRKX EDA2R SOX11 IGHM TRIM13 NFIB PRKCI

Down-regulated or lower (60):
- EDNRB (endothelin receptor type B)
- CEBPZ (CCAAT enhancer binding protein zeta)
- ZSCAN18 (zinc finger and SCAN domain containing 18)
- ID4 (inhibitor of DNA binding 4)
- ZNF821 (zinc finger protein 821)
- GAPDH (glyceraldehyde-3-phosphate dehydrogenase)
- HLTF (helicase like transcription factor)
- CDC14B (cell division cycle 14B)
- IL6ST (interleukin 6 cytokine family signal transducer)
- IFT81 (intraflagellar transport 81)
- ASB4 (ankyrin repeat and SOCS box containing 4)
- RPL3 (ribosomal protein L3)
- AQP1 (aquaporin 1 (Colton blood group))
- EHBP1 (EH domain binding protein 1)
- NOSIP (nitric oxide synthase interacting protein)
- CEBPE (CCAAT enhancer binding protein epsilon)
- ALDOA (aldolase, fructose-bisphosphate A)
- GMDS (GDP-mannose 4,6-dehydratase)
- HLF (HLF transcription factor, PAR bZIP family member)
- COL8A1 (collagen type VIII alpha 1 chain)
- RLBP1 (retinaldehyde binding protein 1)
- ATP4B (ATPase H+/K+ transporting subunit beta)
- CLEC1B (C-type lectin domain family 1 member B)
- APOC4 (apolipoprotein C4)
- BOLA1 (bolA family member 1)
- CALCRL (calcitonin receptor like receptor)
- TIMM17B (translocase of inner mitochondrial membrane 17B)
- ASH1L (ASH1 like histone lysine methyltransferase)
- HLA-DRA (major histocompatibility complex, class II, DR alpha)
- ENPP1 (ectonucleotide pyrophosphatase/phosphodiesterase 1)
- FAM120A (family with sequence similarity 120 member A)
- ZSCAN2 (zinc finger and SCAN domain containing 2)
- CREBL2 (cAMP responsive element binding protein like 2)
- RAB27A (RAB27A, member RAS oncogene family)
- TRPV6 (transient receptor potential cation channel subfamily V member 6)
- LPGAT1 (lysophosphatidylglycerol acyltransferase 1)
- NTRK2 (neurotrophic receptor tyrosine kinase 2)
- BCAT2 (branched chain amino acid transaminase 2)
- AGK (acylglycerol kinase)
- BABAM2 (BRISC and BRCA1 A complex member 2)
- EGFR (epidermal growth factor receptor)
- BRD3OS (BRD3 opposite strand)
- SUB1 (SUB1 regulator of transcription)
- CDK2 (cyclin dependent kinase 2)
- CRYZL1 (crystallin zeta like 1)
- ZNF83 (zinc finger protein 83)
- PPP2R3C (protein phosphatase 2 regulatory subunit B''gamma)
- ALCAM (activated leukocyte cell adhesion molecule)
- DDX27 (DEAD-box helicase 27)
- BRCA2 (BRCA2 DNA repair associated)
- ASF1A (anti-silencing function 1A histone chaperone)
- DGCR6L (DiGeorge syndrome critical region gene 6 like)
- CCHCR1 (coiled-coil alpha-helical rod protein 1)
- ADAM5 (ADAM metallopeptidase domain 5 (pseudogene))
- OR10J1 (olfactory receptor family 10 subfamily J member 1)
- ASGR2 (asialoglycoprotein receptor 2)
- B4GALT7 (beta-1,4-galactosyltransferase 7)
- ALDOB (aldolase, fructose-bisphosphate B)
- ZNF862 (zinc finger protein 862)
- APOD (apolipoprotein D)

Gene set: CPC006 NCIH1694 6H-BRD-K43620258-80.0
